Organism: Mus musculus (genes given as human orthologs)
Source: ChEA3 benchmark signatures
Content: genes that go down after a single transcription factor is knocked out, knocked down or overexpressed (GEO study)

Genes (290):
ACTN1, MT2A, COL15A1, SELENOF, CITED2, FXYD3, GNB2, CANT1, HSPA1A, SERINC3, FOXO3, MED24, CD9, SPRR2F, DDIT4, NUP188, IGF2R, CD14, COL1A2, PCBP1, GSTM2, HNRNPD, GALM, ACTN4, TGFBI,
PER1, TPM1, PDZK1IP1, PTGER4, ID2, ANGPTL2, KRTAP5-1, LRP2, RNF167, SHISA5, RPL7, TCF4, SPARC, CTSD, OSBPL5, JAK2, CEBPD, CLIC4, PLP2, RBM38, MDP1, FNTA, SESN1, CALB1, EGLN1,
CDO1, RPL37A, PTGIS, CAPRIN2, SYPL1, TRIM11, RPL7A, ATRAID, EGLN2, PRKAR1A, DDAH2, RECK, NR1I4, CLCA3P, WFDC2, TUBB4A, MYLK, DES, LGALS1, ACTA1, CLTC, CKB, COL4A2, SURF1, OGN,
LAPTM4B, DHX40, SSTR4, HDC, FKBP5, ZBTB16, AQP1, PEX11A, ACOT7, GSN, KCTD12, COMT, HPD, PTK2B, PLGRKT, PCOLCE, CD99, GABARAP, MYH11, VPS28, SOX17, IVNS1ABP, ACTR3, PTP4A2, ATF5,
H3-3A, MT3, RGS3, ATP6V1A, ITPK1, ITIH5, SUN2, EIF1, CAP1, DNAAF10, HNRNPLL, CFHR1, ALDH7A1, FASN, SFRP2, KLF10, TMEM165, PCP4, CD74, NCKAP1, LUM, RASD1, LRRFIP2, SEC23B, MTARC2,
SNX2, ACTG2, NUDT19, NPL, CFH, PDCD5, ATP1A1, IGFBP3, SPARCL1, ARHGDIA, HNRNPL, ITGB4, WBP2, HOPX, RPLP0, MSX1, CNDP2, CD24, SEC16A, ARPC5, LEP, TAGLN, FKBP1A, RPL41, ZFAND6,
IRF6, TM9SF1, XPNPEP1, CCDC80, CRIPT, RNF38, NR1D2, CHCHD10, PNPLA2, WDR77, STX12, RPS24, SLC25A4, GSTM1, ACTA2, PARK7, ALAS1, H1-2, GDPD3, ZFAND5, RPS2, GLRB, CD81, KRT19, ACTG1,
KCNJ8, CCND3, COL6A1, NPNT, EZH1, NARS1, PDE7A, GSTM3, S100A6, ARPC3, ITGB1, SUN1, RBP4, IGF1R, RPL3, AP2B1, WBP1L, LLGL2, ITM2B, TNFRSF21, RGS2, COL9A2, TSKU, PGRMC1, PLA2G10,
TGIF2, CMBL, CNN3, TFCP2L1, PLK3, SAT1, CSDE1, EIF3C, SULT1D1P, YBX1, TNFRSF4, LTBP4, EIF4A2, PCGF2, H3-3B, TSNAX, KCNK1, CREB3L1, CCN2, COL1A1, CDC42SE2, LMO4, AQP2, SUMO3, ISOC1,
HIF1A, B2M, RPL6, PHKG2, TUBA8, RBBP7, CIITA, NPM1, NRIP1, GNB4, BGN, CYB5R3, HK1, RALGPS2, INPP5A, PPL, TXNIP, PPTC7, CIRBP, PTMA, HSPA1B, RBM3, SMPDL3A, S100G, ATP6V1D,
CLDN4, RRAS, LTF, MT1A, GATA2, COG6, DAZAP2, GRB2, SLC25A48, ATP5F1C, SLC39A4, CLDN3, NAB1, RRAGC, RPS27A, GSTT2, ASNS, SNCG, MKNK1, NDUFB5, ARL2BP, B4GALT1, MYADM, MYD88, MARCHF6,
F3, HNRNPDL, GSTO1, RALBP1, COL6A3, IRF9, RNASEK, RAMP1, MPP1, RPS26, NDUFB11, LTA4H, ADRM1, SPRR2G, PCBP2

Experiment: PGR KO MOUSE GSE39920 CREEDSID GENE 3078 DOWN
